# Palmatine (chloride)_hTERT-HPNE

Organism: Homo sapiens
Source: Harmonizome dataset Tahoe Therapeutics Tahoe 100M Perturbation Atlas
Set type: drug perturbation
Association: gene-drug perturbation associations by differential expression of gene following drug perturbation
Measurement: gene expression by RNA-seq

Palmatine (chloride) perturbation in hTERT-HPNE cell line (Tahoe Therapeutics)

Increased expression (100):
- NALF1 (NALCN channel auxiliary factor 1)
- FN1 (fibronectin 1)
- PRKG1 (protein kinase cGMP-dependent 1)
- MYO10 (myosin X)
- B2M (beta-2-microglobulin)
- PDE3A (phosphodiesterase 3A)
- HMGA2 (high mobility group AT-hook 2)
- EXT1 (exostosin glycosyltransferase 1)
- INTS6 (integrator complex subunit 6)
- VCL (vinculin)
- HLA-B (major histocompatibility complex, class I, B)
- ZSWIM6 (zinc finger SWIM-type containing 6)
- GLIS3 (GLIS family zinc finger 3)
- HIVEP2 (HIVEP zinc finger 2)
- NAV1 (neuron navigator 1)
- TGFBI (transforming growth factor beta induced)
- CEMIP (cell migration inducing hyaluronidase 1)
- PDLIM5 (PDZ and LIM domain 5)
- MED13L (mediator complex subunit 13L)
- SPARC (secreted protein acidic and cysteine rich)
- ARHGAP22 (Rho GTPase activating protein 22)
- SAMD4A (sterile alpha motif domain containing 4A)
- AGAP1 (ArfGAP with GTPase domain, ankyrin repeat and PH domain 1)
- BNIP3L (BCL2 interacting protein 3 like)
- MCL1 (MCL1 apoptosis regulator, BCL2 family member)
- MAML2 (mastermind like transcriptional coactivator 2)
- MT2A (metallothionein 2A)
- JARID2 (jumonji and AT-rich interaction domain containing 2)
- SLIT2 (slit guidance ligand 2)
- FBN1 (fibrillin 1)
- TPT1 (tumor protein, translationally-controlled 1)
- CLIC4 (CLIC family member 4)
- CDH13 (cadherin 13)
- LAMC1 (laminin subunit gamma 1)
- COL6A1 (collagen type VI alpha 1 chain)
- PLOD2 (procollagen-lysine,2-oxoglutarate 5-dioxygenase 2)
- IMMP2L (inner mitochondrial membrane peptidase subunit 2)
- ADM (adrenomedullin)
- WLS (Wnt ligand secretion mediator)
- POTEF (POTE ankyrin domain family member F)
- MKLN1 (muskelin 1)
- PITPNC1 (phosphatidylinositol transfer protein cytoplasmic 1)
- DCBLD2 (discoidin, CUB and LCCL domain containing 2)
- TIMP1 (TIMP metallopeptidase inhibitor 1)
- MAP4K4 (mitogen-activated protein kinase kinase kinase kinase 4)
- TRIO (trio Rho guanine nucleotide exchange factor)
- ACTN1 (actinin alpha 1)
- MAML3 (mastermind like transcriptional coactivator 3)
- MAGI2 (membrane associated guanylate kinase, WW and PDZ domain containing 2)
- SIPA1L1 (signal induced proliferation associated 1 like 1)
- DGKI (diacylglycerol kinase iota)
- MACF1 (microtubule actin crosslinking factor 1)
- KCNMA1 (potassium calcium-activated channel subfamily M alpha 1)
- AKAP13 (A-kinase anchoring protein 13)
- LYST (lysosomal trafficking regulator)
- PTK2 (protein tyrosine kinase 2)
- PALM2AKAP2 (PALM2 and AKAP2 fusion)
- CLMP (CXADR like cell adhesion molecule)
- ABL2 (ABL proto-oncogene 2, non-receptor tyrosine kinase)
- MICAL2 (microtubule associated monooxygenase, calponin and LIM domain containing 2)
- HYCC1 (hyccin PI4KA lipid kinase complex subunit 1)
- CUX1 (cut like homeobox 1)
- ASPH (aspartate beta-hydroxylase)
- PTPRG (protein tyrosine phosphatase receptor type G)
- AEBP2 (AE binding protein 2)
- HSP90AA1 (heat shock protein 90 alpha family class A member 1)
- HLA-A (major histocompatibility complex, class I, A)
- NABP1 (nucleic acid binding protein 1)
- RAB31 (RAB31, member RAS oncogene family)
- ACTG1 (actin gamma 1)
- ITGB1 (integrin subunit beta 1)
- SPOCK1 (SPARC (osteonectin), cwcv and kazal like domains proteoglycan 1)
- KLF12 (KLF transcription factor 12)
- TPM4 (tropomyosin 4)
- HIPK2 (homeodomain interacting protein kinase 2)
- IGFBP7 (insulin like growth factor binding protein 7)
- NOTCH2 (notch receptor 2)
- LRRFIP1 (LRR binding FLII interacting protein 1)
- STARD13 (StAR related lipid transfer domain containing 13)
- PALLD (palladin, cytoskeletal associated protein)
- GLS2 (glutaminase 2)
- RABGEF1 (RAB guanine nucleotide exchange factor 1)
- PICALM (phosphatidylinositol binding clathrin assembly protein)
- SIK3 (SIK family kinase 3)
- CTNNA1 (catenin alpha 1)
- SERPINE1 (serpin family E member 1)
- NPAS2 (neuronal PAS domain protein 2)
- KIAA1549L (KIAA1549 like)
- FRMD4A (FERM domain containing 4A)
- NFAT5 (nuclear factor of activated T cells 5)
- RPS12 (ribosomal protein S12)
- MYO1D (myosin ID)
- TIMP2 (TIMP metallopeptidase inhibitor 2)
- MARCKS (myristoylated alanine rich protein kinase C substrate)
- TTC28 (tetratricopeptide repeat domain 28)
- MSN (moesin)
- EDIL3 (EGF like and discoidin domains 3)
- DOCK5 (dedicator of cytokinesis 5)
- PPFIBP1 (PPFIB scaffold protein 1)
- MYO1E (myosin IE)

Decreased expression (100):
INHBA, MMP1, NDRG1, ELL2, VIM, COL6A3, ATP13A3, FAM13A, HSPA5, PDE4D, NAMPT, TMSB10, OSMR, PLPP3, ARHGAP21, GREM1, ADGRB3, MDM2, NGLY1, AKAP12, SOD2, AP3B1, COL4A2, ADAMTS16, LOC112694756,
REV3L, PGK1, LOXL2, HIF1A, USP3, ZNF292, XPO1, ETS1, GARS1, PAMR1, SLC6A6, MSI2, PIK3C2A, TBC1D23, PTMA, MMP12, H1-0, CDC27, UACA, ERRFI1, RRBP1, SRP54, KLF7, GOLGA4, MTSS1,
APOLD1, CEP95, MON2, DUSP10, WIPI1, SYAP1, RNF145, CXCL8, CDK17, RAB8B, INSIG1, TNPO1, CENPF, CDK19, RPL4, LCORL, ABI3BP, SUCO, LGALS1, RALA, EIF1, PRKRIP1, CHSY1, TRPC4, RPL35A,
SEC23A, APAF1, ZFC3H1, BZW1, ADAMTS4, HAS2, RARS1, THRAP3, NFIL3, TMSB4X, HM13, YME1L1, ACSL3, GCC2, NFKBIZ, RPS24, RAD21, PTEN, SAR1A, BRWD3, CAMTA1, SEMA4B, TXNRD1, ELP2, FBN2
